# flavoxate-5427

Organism: Homo sapiens
Source: Harmonizome dataset CMAP Signatures of Differentially Expressed Genes for Small Molecules
Set type: small molecule perturbation
Association: gene-small molecule associations by differential expression of gene following small molecule perturbation
Measurement: gene expression by microarray

Increased expression (98):
- ABI2 (abl interactor 2)
- ACRV1 (acrosomal vesicle protein 1)
- ADAM22 (ADAM metallopeptidase domain 22)
- ADGRG1 (adhesion G protein-coupled receptor G1)
- AMELY (amelogenin Y-linked)
- AMPD1 (adenosine monophosphate deaminase 1)
- APOC1 (apolipoprotein C1)
- ARHGAP1 (Rho GTPase activating protein 1)
- BAHCC1 (BAH domain and coiled-coil containing 1)
- BIN1 (bridging integrator 1)
- BLNK (B cell linker)
- BMP2 (bone morphogenetic protein 2)
- CALD1 (caldesmon 1)
- CAMK1 (calcium/calmodulin dependent protein kinase I)
- CBFA2T2 (CBFA2/RUNX1 partner transcriptional co-repressor 2)
- CCR1 (C-C motif chemokine receptor 1)
- CD48 (CD48 molecule)
- CLBA1 (clathrin binding box of aftiphilin containing 1)
- CLCN4 (Cl-/H+ antiporter 4)
- COL1A1 (collagen type I alpha 1 chain)
- COL4A2 (collagen type IV alpha 2 chain)
- CRIP1 (cysteine rich protein 1)
- CXCL1 (C-X-C motif chemokine ligand 1)
- DDX51 (DEAD-box helicase 51)
- DOK2 (docking protein 2)
- DPF1 (double PHD fingers 1)
- DPF3 (double PHD fingers 3)
- DYNC1LI2 (dynein cytoplasmic 1 light intermediate chain 2)
- EBF2 (EBF transcription factor 2)
- EDNRA (endothelin receptor type A)
- EML2 (EMAP like 2)
- FAXDC2 (fatty acid hydroxylase domain containing 2)
- FCMR (Fc mu receptor)
- FOXG1 (forkhead box G1)
- FSTL1 (follistatin like 1)
- FUT3 (fucosyltransferase 3 (Lewis blood group))
- GABRR2 (gamma-aminobutyric acid type A receptor subunit rho2)
- GLIPR1 (GLI pathogenesis related 1)
- GRM1 (glutamate metabotropic receptor 1)
- HCG4 (HLA complex group 4)
- HLF (HLF transcription factor, PAR bZIP family member)
- HOXD1 (homeobox D1)
- HSPA12A (heat shock protein family A (Hsp70) member 12A)
- IGFBP3 (insulin like growth factor binding protein 3)
- ITFG2 (integrin alpha FG-GAP repeat containing 2)
- JMJD4 (jumonji domain containing 4)
- KDM8 (lysine demethylase 8 (putative))
- KLF12 (KLF transcription factor 12)
- KLK2 (kallikrein related peptidase 2)
- KREMEN2 (kringle containing transmembrane protein 2)
- KRT31 (keratin 31)
- LGALS8 (galectin 8)
- LIFR (LIF receptor subunit alpha)
- LMF2 (lipase maturation factor 2)
- LOC729164
- LY6G6C (lymphocyte antigen 6 family member G6C)
- LYZL6 (lysozyme like 6)
- MAP4 (microtubule associated protein 4)
- MOG (myelin oligodendrocyte glycoprotein)
- MS4A1 (membrane spanning 4-domains A1)
- MTA1 (metastasis associated 1)
- MTCP1 (mature T cell proliferation 1)
- MYCL (MYCL proto-oncogene, bHLH transcription factor)
- NF1 (neurofibromin 1)
- NGDN (neuroguidin)
- NXPH3 (neurexophilin 3)
- P3H2 (prolyl 3-hydroxylase 2)
- PAPOLA (poly(A) polymerase alpha)
- PCLO (piccolo presynaptic cytomatrix protein)
- PGK2 (phosphoglycerate kinase 2)
- PHEX (phosphate regulating endopeptidase X-linked)
- POLR2A (RNA polymerase II subunit A)
- PPFIBP2 (PPFIB scaffold protein 2)
- PRKAR1B (protein kinase cAMP-dependent type I regulatory subunit beta)
- REM1 (RRAD and GEM like GTPase 1)
- RFPL1S (RFPL1 antisense RNA 1)
- RPS4Y1 (ribosomal protein S4 Y-linked 1)
- RRBP1 (ribosome binding protein 1)
- RUNX3 (RUNX family transcription factor 3)
- RXRB (retinoid X receptor beta)
- SCAI (suppressor of cancer cell invasion)
- SH3BP2 (SH3 domain binding protein 2)
- SPTAN1 (spectrin alpha, non-erythrocytic 1)
- STYK1 (STY kinase 1)
- SYT5 (synaptotagmin 5)
- TBC1D1 (TBC1 domain family member 1)
- THBS4 (thrombospondin 4)
- TMEM40 (transmembrane protein 40)
- TRH (thyrotropin releasing hormone)
- TRIM29 (tripartite motif containing 29)
- USP2 (ubiquitin specific peptidase 2)
- UTRN (utrophin)
- WSB1 (WD repeat and SOCS box containing 1)
- YPEL1 (yippee like 1)
- YTHDC2 (YTH N6-methyladenosine RNA binding protein C2)
- ZFP64 (ZFP64 zinc finger protein)
- ZNF76 (zinc finger protein 76)
- ZNF771 (zinc finger protein 771)

Decreased expression (100):
- KLRG1 (killer cell lectin like receptor G1)
- INO80D (INO80 complex subunit D)
- HHAT (hedgehog acyltransferase)
- PDE12 (phosphodiesterase 12)
- DSCAM (DS cell adhesion molecule)
- TTC9 (tetratricopeptide repeat domain 9)
- ATP10D (ATPase phospholipid transporting 10D (putative))
- KLF7 (KLF transcription factor 7)
- LMNB1 (lamin B1)
- TAOK1 (TAO kinase 1)
- SERPINI1 (serpin family I member 1)
- SYBU (syntabulin)
- TARP (TCR gamma alternate reading frame protein)
- HPN (hepsin)
- KRT13 (keratin 13)
- CLCF1 (cardiotrophin like cytokine factor 1)
- ERN2 (endoplasmic reticulum to nucleus signaling 2)
- LIN7B (lin-7 cell polarity scaffold B)
- CFD (complement factor D)
- BCKDHB (branched chain keto acid dehydrogenase E1 subunit beta)
- MATK (megakaryocyte-associated tyrosine kinase)
- ZNF480 (zinc finger protein 480)
- ZFP37 (ZFP37 zinc finger protein)
- S100A9 (S100 calcium binding protein A9)
- PLCXD1 (phosphatidylinositol specific phospholipase C X domain containing 1)
- CYP2R1 (cytochrome P450 family 2 subfamily R member 1)
- WLS (Wnt ligand secretion mediator)
- KYAT1 (kynurenine aminotransferase 1)
- ROM1 (retinal outer segment membrane protein 1)
- CLCN2 (chloride voltage-gated channel 2)
- RUSC2 (RUN and SH3 domain containing 2)
- PSG4 (pregnancy specific beta-1-glycoprotein 4)
- KCTD7 (potassium channel tetramerization domain containing 7)
- CRABP1 (cellular retinoic acid binding protein 1)
- SIRT6 (sirtuin 6)
- GUCY1B2 (guanylate cyclase 1 soluble subunit beta 2 (pseudogene))
- TWF2 (twinfilin actin binding protein 2)
- MRPS18C (mitochondrial ribosomal protein S18C)
- OR7E47P (olfactory receptor family 7 subfamily E member 47 pseudogene)
- EXO5 (exonuclease 5)
- IL17RA (interleukin 17 receptor A)
- TMEM158 (transmembrane protein 158)
- GABRB2 (gamma-aminobutyric acid type A receptor subunit beta2)
- PIM2 (Pim-2 proto-oncogene, serine/threonine kinase)
- H4C1 (H4 clustered histone 1)
- CNR2 (cannabinoid receptor 2)
- SRPX (sushi repeat containing protein X-linked)
- INPP5J (inositol polyphosphate-5-phosphatase J)
- RIN1 (Ras and Rab interactor 1)
- SBNO2 (strawberry notch homolog 2)
- PMCHL1 (pro-melanin concentrating hormone like 1 (pseudogene))
- CTSF (cathepsin F)
- POLL (DNA polymerase lambda)
- TSGA10 (testis specific 10)
- APOD (apolipoprotein D)
- LEFTY1 (left-right determination factor 1)
- TAB1 (TGF-beta activated kinase 1 (MAP3K7) binding protein 1)
- MAP3K8 (mitogen-activated protein kinase kinase kinase 8)
- LAMC3 (laminin subunit gamma 3)
- TRIM21 (tripartite motif containing 21)
- ADCY7 (adenylate cyclase 7)
- H2AC15 (H2A clustered histone 15)
- DGAT1 (diacylglycerol O-acyltransferase 1)
- SENP7 (SUMO specific peptidase 7)
- PRKCE (protein kinase C epsilon)
- B3GALT4 (beta-1,3-galactosyltransferase 4)
- SIX1 (SIX homeobox 1)
- CPSF7 (cleavage and polyadenylation specific factor 7)
- IGFBP6 (insulin like growth factor binding protein 6)
- SMA4
- ANKRD40 (ankyrin repeat domain 40)
- FBXO4 (F-box protein 4)
- MVD (mevalonate diphosphate decarboxylase)
- HOXA4 (homeobox A4)
- TOP6BL (TOP6B like initiator of meiotic double strand breaks)
- KCNK12 (potassium two pore domain channel subfamily K member 12)
- C1orf159 (chromosome 1 open reading frame 159)
- SPON2 (spondin 2)
- GSTA4 (glutathione S-transferase alpha 4)
- CCDC71 (coiled-coil domain containing 71)
- NOL10 (nucleolar protein 10)
- FBXO31 (F-box protein 31)
- H4C3 (H4 clustered histone 3)
- H2AC16 (H2A clustered histone 16)
- ARHGEF6 (Rac/Cdc42 guanine nucleotide exchange factor 6)
- GPATCH2L (G-patch domain containing 2 like)
- DBF4B (DBF4B-CDC7 kinase regulatory subunit)
- POLR1F (RNA polymerase I subunit F)
- CD83 (CD83 molecule)
- TNFRSF14 (TNF receptor superfamily member 14)
- NME5 (NME/NM23 family member 5)
- ADGRG2 (adhesion G protein-coupled receptor G2)
- PDK1 (pyruvate dehydrogenase kinase 1)
- H4C4 (H4 clustered histone 4)
- CRY2 (cryptochrome circadian regulator 2)
- ETNK2 (ethanolamine kinase 2)
- CAPN5 (calpain 5)
- ODAD2 (outer dynein arm docking complex subunit 2)
- TSNAXIP1 (translin associated factor X interacting protein 1)
- METTL25B (methyltransferase like 25B)
